# BRD-K92158425_N-((5-chloro-1H-benzo[d]imidazol-2-yl)methyl)-2-morpholino-9-(thiophen-3-yl)-9H-purin-6-amine_HCC515_6.0_h_10.0_um

Organism: Homo sapiens
Source: Harmonizome dataset LINCS L1000 CMAP Signatures of Differentially Expressed Genes for Small Molecules
Set type: small molecule perturbation
Association: gene-small molecule associations by differential expression of gene following small molecule perturbation
Measurement: gene expression by L1000 assay

Increased expression (88):
- TNNC1 (troponin C1, slow skeletal and cardiac type)
- LPAR6 (lysophosphatidic acid receptor 6)
- CRABP2 (cellular retinoic acid binding protein 2)
- TNNI2 (troponin I2, fast skeletal type)
- PKIA (cAMP-dependent protein kinase inhibitor alpha)
- IGL (immunoglobulin lambda locus)
- CCN2 (cellular communication network factor 2)
- ATF3 (activating transcription factor 3)
- COL3A1 (collagen type III alpha 1 chain)
- TAX1BP3 (Tax1 binding protein 3)
- EGFL6 (EGF like domain multiple 6)
- PCK1 (phosphoenolpyruvate carboxykinase 1)
- MMP9 (matrix metallopeptidase 9)
- RCBTB2 (RCC1 and BTB domain containing protein 2)
- SDC1 (syndecan 1)
- VTCN1 (V-set domain containing T cell activation inhibitor 1)
- LUM (lumican)
- TMEM259 (transmembrane protein 259)
- SEPTIN2 (septin 2)
- CD9 (CD9 molecule)
- LDOC1 (LDOC1 regulator of NFKB signaling)
- CD14 (CD14 molecule)
- PLBD1 (phospholipase B domain containing 1)
- IGHM (immunoglobulin heavy constant mu)
- RNASE6 (ribonuclease A family member 6)
- ORM1 (orosomucoid 1)
- TUSC3 (tumor suppressor candidate 3)
- LSP1 (lymphocyte specific protein 1)
- OSBPL10 (oxysterol binding protein like 10)
- ALOX5AP (arachidonate 5-lipoxygenase activating protein)
- CLDN3 (claudin 3)
- BSG (basigin (Ok blood group))
- HES1 (hes family bHLH transcription factor 1)
- ASPN (asporin)
- HPGD (15-hydroxyprostaglandin dehydrogenase)
- ALOX5 (arachidonate 5-lipoxygenase)
- MME (membrane metalloendopeptidase)
- CPE (carboxypeptidase E)
- TMEM230 (transmembrane protein 230)
- PEG10 (paternally expressed 10)
- SERPINA3 (serpin family A member 3)
- CXCL2 (C-X-C motif chemokine ligand 2)
- ISG15 (ISG15 ubiquitin like modifier)
- CHI3L1 (chitinase 3 like 1)
- H2AC6 (H2A clustered histone 6)
- H2BC21 (H2B clustered histone 21)
- SFRP4 (secreted frizzled related protein 4)
- RARRES2 (retinoic acid receptor responder 2)
- CDH1 (cadherin 1)
- FOSB (FosB proto-oncogene, AP-1 transcription factor subunit)
- IDUA (alpha-L-iduronidase)
- GULP1 (GULP PTB domain containing engulfment adaptor 1)
- PLAT (plasminogen activator, tissue type)
- EIF1 (eukaryotic translation initiation factor 1)
- ALOX15B (arachidonate 15-lipoxygenase type B)
- IFT57 (intraflagellar transport 57)
- 1060P11.3
- H1-2 (H1.2 linker histone, cluster member)
- OLFM4 (olfactomedin 4)
- ASNS (asparagine synthetase (glutamine-hydrolyzing))
- SERPINF1 (serpin family F member 1)
- NRP1 (neuropilin 1)
- IFI6 (interferon alpha inducible protein 6)
- VAMP1 (vesicle associated membrane protein 1)
- KRT19 (keratin 19)
- ACKR3 (atypical chemokine receptor 3)
- EIF5A (eukaryotic translation initiation factor 5A)
- CEACAM1 (CEA cell adhesion molecule 1)
- EGR1 (early growth response 1)
- XIST (X inactive specific transcript)
- ZNF589 (zinc finger protein 589)
- SCGB1D2 (secretoglobin family 1D member 2)
- TPD52 (tumor protein D52)
- PLXNB2 (plexin B2)
- KRT5 (keratin 5)
- THBS2 (thrombospondin 2)
- THY1 (Thy-1 cell surface antigen)
- FOS (Fos proto-oncogene, AP-1 transcription factor subunit)
- ADA2 (adenosine deaminase 2)
- PDGFRA (platelet derived growth factor receptor alpha)
- MAOA (monoamine oxidase A)
- CD36 (CD36 molecule (CD36 blood group))
- POSTN (periostin)
- AEBP1 (AE binding protein 1)
- RUBCNL (rubicon like autophagy enhancer)
- SCPEP1 (serine carboxypeptidase 1)
- GAS6 (growth arrest specific 6)
- MXRA5 (matrix remodeling associated 5)

Decreased expression (219):
WEE1, NPAT, CDC25A, ZNF281, TMEM11, WDR82, SEC24B, SECISBP2L, MRFAP1L1, KDM5B, HSPA1A, MEPCE, KPNA2, LDHB, ENC1, CCNA2, GCC1, CNOT4, RNF6, NUP62, MAPK6, TOPORS, PFKP, CDCA4, PPP1R12A,
COIL, MAP3K4, ELF1, KDM2A, CITED2, GABPB1, SACS, CRTC3, FADD, NCK1, RBM15, CDK17, NET1, GTF2E1, GPRC5A, INTS5, KAT7, CCNF, RAE1, USP1, KIFBP, NKX3-1, WIPF2, MRPS35, BMERB1,
ZBTB11, FAM222B, NOL11, DTL, GLUL, ING3, TRIM32, SNW1, LRIF1, ZCCHC8, MRPS30, SYNJ2, SMG8, KIF2C, NUP98, RGS2, ATP13A3, ARID4B, AFF1, AFG2B, YRDC, SETX, DEFB1, FASTKD5, CDR2,
TOB2, RPL36AL, DKK1, MTF2, BLM, LMO2, ADNP, NRIP1, EIF4B, SAV1, PIK3R4, TLE1, JMJD6, CHSY1, NFE2L2, RPP38, CLPX, CRKL, DUSP4, DNAJB1, LCMT2, SCAF8, TENT5C, TSC22D2, RANBP2,
KYNU, YTHDF2, SLC30A1, SIRT1, ZNF473, BAG3, FEM1B, MCM9, SMAD3, KRAS, WSB1, ALKBH1, CDK7, TP53BP2, PRF1, BAG5, ADO, SLC19A2, AURKA, ARL6IP1, JADE2, CSTF2T, PHLDA1, DDIT4, SLC20A1,
CEBPZ, RAB14, ACBD3, NUP153, DNAJA1, UTP3, PGRMC2, WAPL, RUNX3, MED21, PRP4K, NRBF2, PDE4B, MSH6, PALB2, SLC39A8, MYC, HSPA8, PPP1R8, NOAZFP, TIPARP, HSPH1, GSPT2, CEP76, PIK3R1,
BRPF1, TDP1, PURA, BAZ1A, RNMT, TNPO1, ARHGEF2, ZNF267, ZBTB38, SNRK, MED13, YTHDF3, FOSL1, RANBP6, MGAT2, RCOR1, TCN1, RRS1, ISG20L2, TEX10, DDX3Y, OBI1, GRWD1, HSPA2, DBF4,
GOSR1, SCYL3, CHERP, PATZ1, PPM1D, ZNF451, GOLPH3L, KEAP1, TBP, NAT1, PIK3C2B, TAF5, EIF4ENIF1, XBP1, MED1, APPBP2, MCL1, CDKN2AIP, RBM39, CDKN1B, SON, SUV39H1, DYRK1A, SEC24A, PHF3,
YTHDF1, PIP, MAFF, RNF111, WAC, CDK13, BCOR, DUSP6, ZCCHC2, ZNF189, PHF20, KMT5B, KANK1, EHD1, NFKBIA, RIOX1, IRS2, RRP1B, RBM48
